Organism: Homo sapiens
Source: CM4AI KOLF21J CRISPRi Gene Perturbation Atlas, Harmonizome

Up-regulated genes (244):
ABI3, ADAM12, ADGB, ADIG, ADTRP, AKNAD1, AKR1D1, ALAS2, AMBP, AMN, ANKRD10, ANKRD33, ANKRD34A, ANKRD62, ARHGEF38, ARL4C, ART4, ASB14, ATP13A4, ATP6V1C2, AXDND1, AZGP1, BARX1, BFSP2, BHLHE40,
BIK, BRINP3, C11orf91, C1orf202, C1QTNF2, C2orf81, C3orf70, C3orf80, C5orf58, C7orf57, C8orf48, CARD6, CASQ1, CCL25, CCNE1, CCR6, CCR8, CD248, CD80, CEACAM6, CETP, CFP, CH25H, CHIC1, CHRNB2,
CIMAP1B, CIMAP1D, CIMIP4, COG5, COL4A5, COX7B2, CPSF4L, CPZ, CRYBA1, CRYGA, CRYGN, CSF1R, CTNND2, CTTNBP2, DAB1, DCAF4L1, DEF6, DRC7, DRP2, DUSP9, ELOA2, EPHA4, ERFL, EVC2, EZHIP,
FAM180B, FGF18, FMO2, FNDC7, FRK, FSTL1, FXYD3, GLRA3, GMNC, GOLGA6A, GOLGA6C, GOLGA8N, GPR78, GPR83, GPRC5A, GPRC6A, GRIN1, GRIN2A, HCLS1, HLA-DPA1, HMGCR, HORMAD2, HPD, HRCT1, IGF1,
IGFL3, IGIP, IL5RA, INHBB, IQCN, KCNH7, KIAA0319L, KLLN, KRT17, L3MBTL2, LAMB3, LAMB4, LAMP5, LHB, LIMK2, LMNTD1, LMO1, LOC107986837, LONRF2, LOXL2, LRP10, LRRC38, LRRC55, LYL1, MDFIC2,
MED13L, MGRN1, MR1, MRPL55, MRPS27, MYCT1, MYO1A, NDUFS4, NFE2, NMUR2, NOTCH2NLB, NOTCH2NLR, NPBWR1, NPIPB9, NPPB, NTPCR, NUTM2B, OR51A4, OTP, OXER1, PAIP2, PARP15, PARVG, PAX8, PCDHB10,
PCDHGA10, PDE6A, PFN4, PGBDF, PIH1D2, PITX3, PLA2G5, PLAAT2, PLAC8, PLEKHS1, PLGLB1, PLK5, PNMA8C, PNPLA6, POF1B, POLE2, POTEI, PRSS57, PTGER1, PTGFR, QKI, RAB36, RAD1, RCOR3, RFX6,
RGSL1, RIOK2, RNASE11, RNF113B, RNF222, RNPS1, RSPO3, SCIN, SCNN1D, SCRT2, SGSH, SH3D19, SLC15A5, SLC28A3, SLC2A2, SLC45A1, SMPD1, SMTNL2, SNRNP27, SNX33, SPAG8, SPATA31E1, SPDYE6, SPEF1, SPEM2,
SPINK4, SPMIP11, SRPK3, STING1, SYNE3, TAFA5, TARS3, TDRD6, TECTA, TEX36, TFEC, TFPI, THPO, TLR1, TLR5, TMEM175, TMEM176A, TMEM196, TMPRSS15, TNNI2, TOMM34, TPRX1, TREH, TRIM15, TRIM55,
TRPS1, TSPAN19, TTC24, TTLL9, UBXN10, UNC13C, UROC1, VWA3A, VWA3B, WFDC8, XAF1, YES1, ZAP70, ZDHHC20, ZNF25, ZNF267, ZNF491, ZP1, ZYG11A

Silenced gene: LENG9
